Organism: Homo sapiens
Source: Harmonizome dataset DeepCoverMOA Drug Mechanisms of Action
Set type: drug perturbation
Association: gene-small molecule associations by differential expression of gene following small molecule perturbation
Measurement: protein expression by mass spectrometry

High expression (98):
PDCD4 SERPINE1 PTPN18 ARSG COQ8A GRB7 DAP SLC16A6 CTHRC1 PABIR2 PCMTD2 MT2A IRF9 IRS2 PPP1R15A CYP24A1 SBSN NR1D2 H1-0 MT1X WNT16 NDRG1 DUSP6 PBXIP1 ERBB3
LTBP3 AZGP1 AHNAK2 DUSP4 UNKL RBL2 RTN2 NR4A1 NEIL1 BCL6 FOXO1 SERINC5 FBXL20 KLHL36 TMEM59 IDUA NR1D1 TBC1D8 SDHAF4 TMC4 ADIRF ANKRD36C IGF1R TRIM2 ESAM
STMN1 EVPL ACSM3 TMUB1 F2R TFDP2 PPL LAMC2 HECA OPTN CDKN1B CBR3 ITGB8 FN1 H1-10 PRMT2 THSD4 ACY1 EGR1 IQGAP2 PRSS23 ITGB4 NT5E MSRB2 MT1L
HEXD MAGI1 ZNF446 H6PD TRIB1 DKK1 DHRS2 MT1E TM7SF2 PDK2 LRP10 TMT1A FGB ZBTB38 GRN BTBD8 TIAM2 SPSB3 ELK1 MAOB ELMO3 HSD17B8 CD55

Low expression (99):
CHAC1 CDC20 AEN SESN2 ZMYND19 PRELID3B GABARAPL2 AAGAB ODC1 BUB1 PPP1R15B PLK1 ZRANB1 RCAN1 RND3 SEMA7A ZCCHC2 SLC1A3 ANKRD52 DNAJB5 CENPE GCH1 MICA HMGCS1 PHLDB3
SESN1 UBE2S TYMS SACK1D CDKN3 SHCBP1 CCND3 RETREG1 AURKA BAIAP2 CCNB1 SYTL3 SLC7A11 CDC6 LRRC49 IPPK GRK3 PRELID1 OSGIN2 USH2A MKLN1 KPNA2 HERPUD1 MAP1LC3B2 DLGAP5
KNSTRN STC2 CALCOCO2 ABCF2 PABPC1 KLHL21 PSRC1 PSAT1 MID1IP1 MTMR4 SQSTM1 RBIS TIMM17A SLC7A5 SAPCD2 BUB1B CCNB2 ZUP1 VDR GRB10 GPT2 DONSON SMTN RRM2 AMD1
ZNF277 PTTG1 CADPS2 SLC1A4 TOP2A TTPA IFFO2 SPDL1 HMMR CEP72 CCPG1 RAD54B HMGCR CHKA KIF20B SLC3A2 KNL1 TRIM62 SPAG5 TUBE1 PRR11 CHURC1 AUNIP CLSPN

Gene set: CH5132799
Link: https://pubchem.ncbi.nlm.nih.gov/compound/49784945
